Organism: Homo sapiens
Source: Harmonizome dataset NIBR DRUG-seq U2OS MoA Box Gene Expression Profiles
Set type: drug perturbation
Association: gene-drug perturbation associations by differential expression of gene following drug perturbation
Measurement: gene expression by RNA-seq

Increased expression (135):
RPS15, RPL38, ATOX1, VPS28, COX6B1, RPLP2, UBC, RPS27, MZT2B, C19orf33, RPL18, RPL18A, ROMO1, RPL37A, DTYMK, LAMTOR4, FAU, RPS21, ELOB, NDUFA9, S100A9, RPS5, COX5B, RPS3, OST4,
UQCR10, C12orf57, COX8A, RPS29, PSMB6, MZT2A, RPL36, ATP5F1E, LGALS1, RPS14, UQCR11, NDUFA11, CISD3, RPS19, PRDX5, NAA38, POLR2L, PHPT1, UQCC3, TBCB, RPL35A, SNRPD2, GSTP1, MRPL52, FES,
RPS9, BLVRB, SELENOW, LAGE3, NDUFB7, TMEM109, MRPL14, RPS10, PSMC3, RPL28, BLOC1S1, MT1E, UBA52, NDUFA13, NUBP2, TIMM17B, RPL35, SCAND1, NDUFB9, TMEM256, TIMP1, POLR2E, TMSB10, RPL37, HSD17B10,
S100A6, MVP, NDUFB10, COMMD4, PYCR1, SSR4, SF3B5, ZNF593, SNRPB, RPL41, NHP2, IFITM3, MICOS13, NME1, S100A2, TMEM258, MTLN, RPL13A, UBL5, RPL8, NDUFA3, NME1-NME2, ZNHIT1, PSMB3, MTFP1,
DDTL, TMEM160, RPL31, RPS15A, CENPM, ATP6V0B, UQCRQ, BOLA2B, MRPL13, SSNA1, TIMM13, ATP5MG, COX7A2, MYL12B, COX6A1, ZNRD2, SERF2, CENPX, TMEM9, KRT17, PTGES2, ASL, HIGD2A, LSM7, GUK1,
EIF5AL1, SNX8, EDF1, HCFC1R1, C5orf46, LMNA, TFDP1, RUVBL2, TMEM205, POLR2G

Decreased expression (20):
SF3B6, LRRC37B, KPNB1, ZNF740, EIF1, RXYLT1, PFDN1, YBX1, ATN1, MCM3, MAGED1, TLN1, PMEPA1, NFKBIA, BMS1, FSTL1, RBPJ, PRRC2B, LAPTM4B, CCN2

Set: CA-17-XB39_0.01uM
Dose=0.01uM, Hesperetin, Triglyceride Lowering Agents;TRPM3 Antagonists;Cytochrome P450 CYP1B1 Inhibitors;Lipid Lowering Agents;Antioxidants targeting CYP1B1, TRPM3 (Novartis, 72281)
Link: https://pubchem.ncbi.nlm.nih.gov/compound/72281
